Organism: Homo sapiens
Source: CM4AI KOLF21J CRISPRi Gene Perturbation Atlas, Harmonizome

Up-regulated genes (314):
FOXJ3, KCNH8, TICAM1, RERGL, SMPDL3A, SLC25A20, MYCBPAP, CEBPZ, AHRR, TMPRSS13, ART3, GP1BB, CBX7, PIK3R3, NR1D1, TRDN, ZNF267, IDUA, OBSL1, ANKEF1, ZNF837, INSYN1, LCAT, ATG9A, FRYL,
PCDHB4, CACNG4, JAKMIP2, LOC124906892, NBPF10, ITGAL, PTPN12, MAGEL2, LOXL1, PROSER3, FRK, DNAH5, PIERCE2, RHEX, BDKRB2, AKR1D1, EMX2, KIF2A, IRF2BP1, MAGED4B, ZEB1, ERCC2, AANAT, CLCN1, TPPP2,
IGFBP4, ZNF423, UPK1B, COMMD8, SESN3, C16orf89, PPP1CB, PDK4, TOMM7, CASP7, CACNA1F, PARP15, MAT1A, NKD2, SLC45A1, KLB, ZNF703, NYAP1, SEC61A2, SCUBE2, DRP2, ABCC9, PGBD4, TNFAIP3, EOLA1,
PTX3, LRRC66, PAQR8, RGPD1, SMG1, PDZK1, KCNQ3, SEMA4A, LRRC37A2, MMP23B, TOGARAM1, CTSF, MVP, NAALADL1, LOC124904542, LOXL4, ZAR1L, TMEM123, COX6B2, WDR87, CASP8AP2, HES4, CSNK2B, NT5E, IRF9,
PLD2, CIMIP5, NCAPH2, DEFB131B, LGALS12, ZIM2, INPP1, COX7A1, CPED1, DCST2, BEST4, PARP12, ALAS2, FADS2, PRSS36, SHISAL2A, HBEGF, SLC16A3, TMPRSS5, TMEM79, AGFG2, GAPDHS, FABP4, RBM20, PTGER1,
ZFP92, SOX7, ITGB1BP2, RRAS2, ADGRE3, CD247, ACSL6, DRC12, MXRA5, AMH, SCIMP, PHAX, PCDHGA7, PWWP2B, ZBTB7C, PAQR6, PTK6, ACAP3, SAMD14, LIMCH1, MYL11, RHOBTB1, SERPINA10, FSD2, FAM181B,
SNAP91, ZNF497, KCTD20, SLC10A7, POTEF, TMC2, SMPD2, RAB24, GRAMD2B, OPRK1, CHST6, ZNF780A, ZNF19, REEP1, PTPRE, RAP2B, GREM1, RHOXF2, TEX29, SPATA12, CRIM1, KRABD3, LGALS8, CLCN7, SNCB,
SMCO1, ASIP, CRTC2, PUM3, EFNB1, H1-10, PPP4R2, HSPB2, EPHX4, RGS19, FAM163B, HCST, TRAPPC2B, ZFP36, ZSCAN31, ZNRF1, CCR6, SETD1A, ZNF529, NMBR, TP53TG5, IQCN, H2BC12, MARCHF7, BARX2,
SERTAD1, SIPA1L2, IRF8, MEIOB, GLIPR1L2, SH3BP2, KLF11, ATXN7L3, SLC5A4, RASSF9, CCDC197, C2orf80, HNF4A, SMIM36, CCDC38, SLC5A8, GNB3, IL17D, C19orf18, WLS, ZBED4, VXN, IHO1, GCNA, IRF5,
BICRAL, GALR3, FOXL2, BLNK, GALNT9, SPAG4, RPF1, DENND6B, CXCL17, H2AC21, PARP11, BTBD18, DDI2, CTPS2, TSSK3, SNX22, MSH4, ERICH5, DDHD1, SHE, OVGP1, MZB1, POM121L2, KLHL1, ERVMER34-1,
TRIM3, ERV3-1-ZNF117, ADM2, AFF3, TMEM196, SOAT2, SPNS2, SLC12A5, PPM1M, CAGE1, OR2H2, PRSS48, MB, UFM1, VGF, LRRC8B, SATL1, MRPL57, SLC24A4, RER1, FBXO31, CCDC159, IGF1R, LAG3, SLC16A6,
CRHR2, THEMIS, USP2, KRT86, FAM178B, ZNF841, INKA1, WDR37, FTCD, PRTN3, WDPCP, FGF20, SLC24A5, KIFAP3, MFNG, NTNG1, SPRYD3, VMAC, SCAI, ADCY3, SEPTIN6, ZNF75A, ACKR4, FUT4, CDC42EP4,
DGKG, BTN1A1, HJV, GNLY, TFCP2, PCDH19, TBL1X, CST6, TREH, NBPF8, C4orf51, FSTL3, APOB, PBLD

Silenced gene: NCBP1
